Organism: Mus musculus
Source: Enrichr library SysMyo Muscle Gene Sets
Set type: genes differentially expressed in disease samples or models against controls
Resource: http://sys-myo.rhcloud.com/

Up-regulated or higher (218):
Zfp467, Eif3c, Trrap, Kcnq1ot1, Bcap31, Hook3, Unc119b, C1qtnf12, Khdc4, Tanc1, Ubxn2a, Apmap, Neu2, Fastkd1, Ppa1, Golga2, Anapc2, Hp1bp3, Nlrx1, Farsb, Clip1, Amhr2, Vps26a, Casq1, Gbp7,
Klhl22, D2hgdh, Cep170b, Srpk3, Kctd15, Qdpr, Ky, Nelfe, Yju2, Nipbl, Pithd1, Scn4b, Wnk1, Srrm2, Jph2, Clptm1l, Tbc1d10b, Pdpk1, Suds3, Fhip2b, Macf1, Cdk8, Sbf1, Actr1a, Ufc1,
Banf1, Itm2c, Pank3, Mrps34, Ercc3, Zfp426, Rpp25l, Ralgapb, Scand1, Grn, Kcnc1, Kank3, Pdgfrl, Nudt18, Sptan1, Xpo6, Dst, Hacd3, Csde1, Synm, Rpn1, Dag1, Aven, Mlxip, Tek,
Gns, Smug1, Pdlim7, Dync1li2, Tmem203, Gm5393, Sh3bgrl3, Arsa, Gadl1, Tars1, Cox14, Llgl1, Pde4dip, Kcnj12, H6pd, Neurl2, Atic, Wrnip1, Ftsj3, Ifi30, Prorp, Rbm10, Rad23a, Inafm1, Morn2,
Scaf8, Tdrd7, Ogdh, Klhdc3, Pum1, Tcim, Akap9, Adgrf5, Pramel12, Cryz, Man2c1, Xist, Setd2, 9130401M01Rik, Zfp612, Dagla, Chd1l, Bud31, Lpgat1, Pcgf5, Fam78a, 1110002E22Rik, Cd2ap, Mcf2l, Glrx2,
Copz1, Dhx30, Rexo2, Ddrgk1, Pnp, Thap11, Obscn, Ryr1, Cpsf7, Bckdhb, Reep1, Rtca, Zmynd11, Lsm10, Plcg1, Usp39, Tmem147, Sharpin, Dusp11, Taldo1, Arhgef5, Naxe, Tmbim6, Polr2h, Ptrhd1,
Kpnb1, Man2a2, Zc3h13, Dctn3, Smarce1, Pip4k2b, Polr2e, Aco2, Sec16a, Sfi1, GM16586, Bltp2, Dgkz, Hsp90ab1, Cox7a2l, Xpnpep3, Cox6a2, Prrc2b, Smad6, Nedd4, Tnrc6c, Ahsa1, Entrep3, Trap1, Rbm20,
Sync, Sltm, Ganc, Higd2a, Bub3, BC031181, Pcca, Fam98a, Ehbp1l1, Kcmf1, Ccdc6, Malat1, Dicer1, Acad10, Leprotl1, Rock2, Fam98b, Arrdc2, Psme4, Snrpb, Supt5, Ipo9, Pan2, Smarcc2, Gstm1,
Bscl2, Zfp667, Pfdn6, Snapc2, Arhgap20, Mien1, Sugp1, Ubqln1, Acadsb, Thoc2, Ankrd11, Copz2, Arhgap5, Tmtc1, Rpa1, Nckap1, Adgrl2, Tmem115

Gene list: MGS1409 Murine muscle 6h post treatment TLR4 agonist SE v control PBS treated GSE43373
Study: GSE43373
